PIK-90
Homo sapiens, Enrichr library LINCS L1000 Chem Pert Consensus Sigs

Set type: genes differentially expressed after treatment with a drug or compound
Resource: https://maayanlab.cloud/sigcom-lincs/#/Download

Up-regulated or higher (241):
UBXN7, TFPI2, HSPG2, CREBL2, NDC80, KLHL3, WDTC1, RB1CC1, NCOA2, RPS4Y1, BRD8, CAV2, TMEM59, SIRT1, ZNF721, TFPI, CAMLG, PGRMC2, FNBP1, DNAJA3, ZNF83, NRN1, ITGB5, CENPE, ERBB2,
FBXW12, DECR1, RALBP1, ABCC3, BTG1, ERBB3, CTSO, BAZ2B, GRN, HOXA5, NBR1, INSR, ARID4B, SOX4, SORBS3, DNAJC12, C2CD5, CDIPT, TMBIM4, HDAC5, FXR1, GOLGA8A, FRYL, MFGE8, HSD17B2,
ALDH1A3, PNMA2, LEPR, COQ8A, FAXDC2, PTCH1, PRR11, NR1D2, PLS3, ADRB2, LXN, POLD4, KDM5D, PDK2, RNF44, NDRG1, CDKN1B, CITED2, MARF1, IGBP1, CEACAM6, AMIGO2, BTN3A1, FAM13B, BPTF,
GPX4, ABCA1, PDGFD, MXI1, PPP1R13L, CIRBP, ATP8B1, SPSB3, MSN, CDKN2C, SLC35E2B, HMMR, EHD2, UBE4B, SKAP2, SUN2, TIMP3, SORL1, ARHGDIB, RAB40B, RNF13, EFNA1, KLHL24, TOP2A, WEE1,
RSRP1, LMO2, MARCKS, IGF1R, ZMYND8, SWAP70, PLSCR4, STAG2, RETREG3, ADGRG6, CAV1, RPS6KA5, IFITM1, TPP1, RETREG2, SPATA20, TNS3, KIF20A, ANXA4, BAG6, DMD, RPL36, HOPX, ATP9A, CUL4B,
LGALS3BP, PRKAR1A, PIGV, HAUS2, FSTL1, HECA, OPHN1, STON1, GOLPH3L, FOXO3, RTN2, DAAM1, PNRC1, KLF7, LGR4, ING4, MBNL1, ARL6IP1, COMP, ZNF217, ANXA1, GJA1, GPRC5B, LPIN2, ORAI3,
F2R, SLC38A2, UBE2B, DEPP1, RAD21, RGL2, SLC25A6, NUMA1, EPS8, VPS28, BNIP3L, TUBA1A, SERINC1, TXNIP, RABGAP1, CCNG2, LPP, EIF1AY, IRS2, C1RL, PLK1, HSD17B11, DUSP6, CALCOCO1, CDK19,
JMJD1C, DHX40, PCMTD2, PTBP2, DCAF6, VPS51, NOTCH2NLA, SPINK2, STMN1, PLAAT3, ASPM, KDM3A, MARCKSL1, LBH, RNMT, CTSA, SH3BGRL, MBNL2, TMEM50A, ZNF302, MVP, RASSF2, RNF103, PINK1, SELENOP,
MTUS1, ADGRF5, HBP1, WIPI2, TMCO6, CCDC28A, DHRS3, LETMD1, FOXN3, MGLL, USP22, STOM, SYF2, NAV2, ZNF611, PDCD4, OXR1, YPEL1, OXTR, EIF4A2, CTDSP1, CLEC2B, KLHDC2, DGLUCY, PAN2,
TSPAN31, AMOTL2, FOXO4, GPSM2, EIF4B, ZNF160, DAPK1, ZBTB38, PIK3IP1, PABPC3, TNFSF10, MET, CRK, PLEKHA5, WDR45, ADD3

Down-regulated or lower (241):
ABCF2, ACOT7, AGT, AKAP12, ALDH1A1, ALDH1A2, ANPEP, ARF4, ARG2, ASNS, ATF3, ATG101, ATP6V0E2, BAG2, BAG3, BOP1, BRIX1, CBS, CCDC59, CCDC86, CCL2, CCL20, CCR2, CDC20, CDC25A,
CDC6, CDKN1A, CEBPG, CHCHD3, CHORDC1, COG5, CORO1C, CREB3L2, CRELD2, CSRP1, CSTA, CXCL8, CYCS, CYP1B1, DDIT3, DDIT4, DEF8, DHCR7, DHRS2, DKC1, DLK1, DNAJA1, DNAJB1, DNAJB9, DNAJC2,
DUSP14, EIF4EBP1, EIF4G1, EMP3, EXOSC4, FABP5, FASN, FCGR2B, FGL2, FKBP11, FKBP5, FOSL1, FTH1, FTSJ1, G6PD, GADD45A, GAL, GALNT3, GCLM, GFPT1, GLRX2, GTF2A2, HERPUD1, HK2, HLA-DQA1,
HMGCS1, HMOX1, HSPA14, HSPA1A, HSPA4L, HSPA5, HSPA6, HSPA8, HSPB8, HSPE1, HSPH1, HYOU1, IDH3A, IDI1, IFI30, IL1RN, INSIG1, ITGAE, JMJD6, JUN, KCTD5, KDELR3, KPNA3, KRT18, LMO4,
LRP8, LRRC59, LTF, MAGEA3, MAK16, MANF, MAPKAPK5, MCM10, ME1, ME2, MFSD12, MLLT11, MMP12, MOCOS, MRPL42, MRPS12, MSMB, MSMO1, MTHFD2, NAA15, NDUFAF4, NEBL, NFIL3, NKX3-1, NOC3L,
NOLC1, NOP16, NOP2, NQO1, NSDHL, NUP155, NXT1, ODC1, OLFM4, ORC5, P2RX5, PAK1IP1, PCK2, PDCD11, PDIA4, PDSS1, PDXK, PEA15, PELO, PFDN2, PFKP, PFN2, PHGDH, PHLDA1, PHLDA2,
PIR, PITX1, PMAIP1, PMP22, PNO1, PNP, POLE2, POP7, PPIF, PPP1R15A, PPP1R3C, PPRC1, PREB, PRMT1, PRPF18, PRPF4, PSAT1, PSMD14, PTP4A1, PUM3, PYCR1, RAB20, RAB5C, RANBP1, RDH11,
REG1A, RGS2, RIOX2, RPL10, RPP38, RRP15, RRP1B, RRS1, S100A10, S100A8, SCARB1, SCD, SCGB1D2, SCGB2A1, SDF2L1, SEC13, SEC24D, SEC61B, SERP1, SERPINA1, SERPINH1, SFN, SH2B3, SH3TC1, SLC2A3,
SLC31A1, SLC35B1, SLC3A2, SLC7A11, SLC7A5, SOCS1, SORD, SPATS2L, SQLE, SRM, SRPRB, SRSF7, SSR1, STAM, STXBP6, SUB1, SVIL, TDO2, TFF3, TFRC, TGFA, TGFBI, THAP12, TIGAR, TIMM17A,
TIPIN, TMEM267, TRIB3, TSLIG3A, TUBB2A, TUBG1, UBE2M, UBE2N, UBE2S, UCHL3, UCK2, WDR12, XBP1, XPOT, YRDC, ZC3H15
